Organism: Homo sapiens
Source: Enrichr library LINCS L1000 Chem Pert Consensus Sigs
Set type: genes differentially expressed after treatment with a drug or compound
Resource: https://maayanlab.cloud/sigcom-lincs/#/Download

Up-regulated or higher (246):
CHMP4A MLF2 QKI CD70 RRS1 IFI6 GPX7 RCN2 THY1 SLC20A1 IFIT1 STUB1 LAIR1 CHCHD7 NUPR1 ARF3 CPE CCNA1 RFX5 THAP12 C1RL DNM1L ARPC4 CYP4B1 MUC4
TP53I3 CRP PAK1 DCK CD44 SCGB1A1 NRGN CNPY3 TMEM223 PDGFRL AUTS2 CIAO3 RAB6A RCAN2 ATP2B2 NCAM1 EIF5 CADM1 ANK3 EOGT SIRPA CALM3 CACNA2D3 AAMDC MUC16
SCNN1A CRLF1 STATH DCAF6 BCAT1 TRIM2 TIMP2 DEFB1 PLS3 LPL SLC31A2 P3H4 MAPKAP1 WFDC2 PPP1R14B NF2 SLC16A5 LAMP3 CLEC11A ENDOD1 BSPRY TFRC SPINK1 ALDH1A3 ANKRD49
IFT46 TWIST1 ZBTB16 GSTM3 MID1IP1 RNF139 TMX4 OAS2 GNAS IDH2 NUAK1 ASRGL1 PBX3 SLPI ODAM DPYD PRSS21 THBS2 TCTA ALDOA RPS6KA2 FOXG1 SNF8 BAD SMYD2
TIMM8B EMP2 GPNMB LMO3 WDR37 FLRT3 SULF1 CPT1A IFITM3 TUBA3D MEIS2 CCN5 LIMK2 MYO1B TCIM UGP2 RAB4A ANKRD12 IFI44 SMUG1 PDZD2 NFIB CD4 PIK3CD GTF3A
CDH11 TMEM106C COL5A2 IRAK3 CSF3R ADGRL2 IFI44L CEP57 CRIP1 NREP PLPPR4 SRSF1 PPP3CA RNASE1 PLK1 LOX ZFPM2 CLNS1A SFTPA2 CYP46A1 ANXA3 SFTPD RANBP6 IFRD2 SLCO3A1
NETO2 FGFR2 PDGFD HMGN3 SCML1 NCF2 AOPEP SCYL3 PPFIBP1 SYBU CS SORL1 SFTPB ASPN MX2 AHCY TMEM126B MAP2 NQO1 SNAI2 RTN3 CSGALNACT1 ATAD2 USP18 MYT1L
TXNL4A RIPOR2 NEDD8 PLCB1 OAS3 TENT5A CSTA KLK5 MECOM DAZAP2 IL18 C4BPA MMD PEG10 MSLN PFDN5 CMPK1 WDR7 ERGIC2 LYPD1 NMU PRR15L TMEM204 SHTN1 MOXD1
TNFSF4 GCA MRE11 FAM111A MPZL2 HAL MEIS1 LTBP2 EXOSC4 POLR2I EFCAB11 ARPP19 GCHFR ASPH ENO2 HERC6 FOLR1 LZTS3 GATM DOCK4 PLLP IMPDH2 BST2 PFKP JPT1
SELENOW BPIFA1 CYCS GOLGA8A CPD EPB41L4B SFTPC ISG15 EGFL6 ROBO1 CEP70 MKNK1 CHL1 SNRNP25 FEZ1 MDK MX1 S100A2 SUPV3L1 CHN1 ITGA4

Down-regulated or lower (247):
ME1, CYP1B1, ZEB1, KRT20, BPGM, LST1, GSTA4, PDZK1, CREB3L2, ATP8B1, ZBTB38, AGT, DNAJB9, CHGB, RELB, PLAT, PDZD8, HEPH, IKBKE, TMPRSS2, FBXO11, MMP12, RET, CHMP2A, ACE2,
LXN, QPCT, ZBTB20, MAN2A1, TRIT1, SCD5, ALDH1A1, SLC39A6, TCTN1, ABCC4, RHOH, GAREM1, TNFSF10, CDH17, ASXL2, TENT5C, DUSP5, OLFM4, PLSCR4, GREB1, NOP53, CXCL8, SCGB2A2, MYCL, TIMM9,
C1S, AKT3, VCAM1, PSPH, MTCH1, FSTL1, CXCL12, TIMP1, AKR1B10, RIOK3, SLC17A1, HBP1, GSDMB, FGFR1, APOBEC3A, ITM2A, RBP1, MYB, RRAGC, CDH1, DLK1, AKR1C3, HMGCS2, HMGCS1, TXNIP,
PAGE4, SCUBE2, RND3, CYB561, ZFP36L1, NHERF1, PIP5K1B, CLU, TRIM36, RGS1, LGALS3, CH25H, PTER, TMEM158, USP7, S100P, EFNB2, DSP, ENPP1, SLC7A5, TM9SF3, ABCB1, GMPR, IGF1, BBOX1,
HES1, ZNF160, IER5, ADD2, TFF3, CLIC4, RUNX3, KANK2, SERPINB4, EAF2, CEACAM1, DHX40, CST1, CCDC86, PRKD3, SRGN, NT5C2, G0S2, PNMA8A, ANXA5, TALDO1, S100A12, TNFRSF11B, JMJD6, COQ8A,
DNMBP, AGTR1, ERLIN2, TCF7L2, STX1A, ALOX5, GPX2, CEACAM6, TOX3, THBD, ENPEP, MAP7, CYP3A5, CAST, COL15A1, EFHD1, RBPMS, CHP1, SAT1, SLC22A5, IGFBP6, ZSCAN18, PPARD, NUDCD3, COCH,
AHSP, SLC27A2, UGDH, TIAM1, NOC3L, SEC14L1, CFDP1, PCK1, NAMPT, SLC2A1, SLC44A4, HMG20B, CYTIP, HERPUD1, P3H2, JAG1, CXCL13, MMP7, BBX, SLC3A1, ANXA13, SLC17A3, ARHGEF2, USH1C, PERP,
SFRP1, PHLDA2, S100A7, AOC1, ALDH1A2, AMACR, GNG12, BICC1, PHLDA1, EPCAM, TMEM100, ADM, EDNRB, TRAF5, PHACTR2, HDDC2, MET, TFPI, NKX2-2, MMP3, RBM34, CLCN3, LTF, XBP1, ABCG2,
VEGFA, AKR1B1, LAPTM4A, FBXW12, MCFD2, MARCKS, WEE1, HLA-B, PTPRN2, KCNJ16, KRT14, ISCU, JAM3, PROM1, MYOF, IRF8, PCK2, PTPRD, RLF, ZMYND8, SALL1, AGR2, SPRY2, GDF15, PFKFB3,
BASP1, CYTL1, AQP1, FABP1, TFF1, TNKS2, HMOX1, IGFBP4, EGR2, UCHL1, CA14, GBA3, MFGE8, GOLPH3L, GBP2, VIM, CRISP3, ECM1, ATP6V1D, NPIPB3, CEACAM5, MSN

Set: L-stepholidine
